Organism: Homo sapiens
Source: Harmonizome dataset Tahoe Therapeutics Tahoe 100M Perturbation Atlas
Set type: drug perturbation
Association: gene-drug perturbation associations by differential expression of gene following drug perturbation
Measurement: gene expression by RNA-seq

Increased expression (100):
- CLU (clusterin)
- TIMP3 (TIMP metallopeptidase inhibitor 3)
- MSN (moesin)
- MYH9 (myosin heavy chain 9)
- FNDC3B (fibronectin type III domain containing 3B)
- PLEC (plectin)
- TPM3 (tropomyosin 3)
- TMSB4X (thymosin beta 4 X-linked)
- PALM2AKAP2 (PALM2 and AKAP2 fusion)
- POTEF (POTE ankyrin domain family member F)
- KDM6A (lysine demethylase 6A)
- B2M (beta-2-microglobulin)
- PICALM (phosphatidylinositol binding clathrin assembly protein)
- SLK (STE20 like kinase)
- BCAR3 (BCAR3 adaptor protein, NSP family member)
- APLP2 (amyloid beta precursor like protein 2)
- RBM39 (RNA binding motif protein 39)
- RPL21 (ribosomal protein L21)
- CCNL1 (cyclin L1)
- VEGFA (vascular endothelial growth factor A)
- TNIP1 (TNFAIP3 interacting protein 1)
- DIAPH1 (diaphanous related formin 1)
- EXT1 (exostosin glycosyltransferase 1)
- NDUFV2 (NADH:ubiquinone oxidoreductase core subunit V2)
- GOLGA4 (golgin A4)
- HNRNPA3 (heterogeneous nuclear ribonucleoprotein A3)
- SEPTIN9 (septin 9)
- RPL3 (ribosomal protein L3)
- HSP90AA1 (heat shock protein 90 alpha family class A member 1)
- HNRNPA1 (heterogeneous nuclear ribonucleoprotein A1)
- NPM1 (nucleophosmin 1)
- PRRC2C (proline rich coiled-coil 2C)
- SIK3 (SIK family kinase 3)
- CRY1 (cryptochrome circadian regulator 1)
- SFPQ (splicing factor proline and glutamine rich)
- SRRM2 (serine/arginine repetitive matrix 2)
- HSPA9 (heat shock protein family A (Hsp70) member 9)
- PTK2 (protein tyrosine kinase 2)
- BLCAP (BLCAP apoptosis inducing factor)
- HDGF (heparin binding growth factor)
- ATP13A3 (ATPase 13A3)
- RAD23B (RAD23 nucleotide excision repair protein B)
- KCNK1 (potassium two pore domain channel subfamily K member 1)
- B4GALT5 (beta-1,4-galactosyltransferase 5)
- NFKBIA (NFKB inhibitor alpha)
- RNF145 (ring finger protein 145)
- ABTB2 (ankyrin repeat and BTB domain containing 2)
- ETS1 (ETS proto-oncogene 1, transcription factor)
- UBA6 (ubiquitin like modifier activating enzyme 6)
- RPL4 (ribosomal protein L4)
- AKAP13 (A-kinase anchoring protein 13)
- RABGEF1 (RAB guanine nucleotide exchange factor 1)
- PLS3 (plastin 3)
- FOSL1 (FOS like 1, AP-1 transcription factor subunit)
- HNRNPM (heterogeneous nuclear ribonucleoprotein M)
- NEK7 (NIMA related kinase 7)
- HNRNPA2B1 (heterogeneous nuclear ribonucleoprotein A2/B1)
- LUZP1 (leucine zipper protein 1)
- TSC22D1 (TSC22 domain family member 1)
- DSTN (destrin, actin depolymerizing factor)
- RNF19B (ring finger protein 19B)
- AMOTL1 (angiomotin like 1)
- KRT14 (keratin 14)
- PSMA7 (proteasome 20S subunit alpha 7)
- DHX15 (DEAH-box helicase 15)
- ASH1L (ASH1 like histone lysine methyltransferase)
- RUNX1 (RUNX family transcription factor 1)
- HSP90AB1 (heat shock protein 90 alpha family class B member 1)
- FMNL2 (formin like 2)
- BTBD10 (BTB domain containing 10)
- TBC1D8 (TBC1 domain family member 8)
- MCL1 (MCL1 apoptosis regulator, BCL2 family member)
- PPP1R15A (protein phosphatase 1 regulatory subunit 15A)
- CAP1 (cyclase associated actin cytoskeleton regulatory protein 1)
- HMGA1 (high mobility group AT-hook 1)
- RALY (RALY heterogeneous nuclear ribonucleoprotein)
- ANKRD17 (ankyrin repeat domain 17)
- ANXA11 (annexin A11)
- FOXJ3 (forkhead box J3)
- DIDO1 (death inducer-obliterator 1)
- YWHAG (tyrosine 3-monooxygenase/tryptophan 5-monooxygenase activation protein gamma)
- UBE2E2 (ubiquitin conjugating enzyme E2 E2)
- EIF3E (eukaryotic translation initiation factor 3 subunit E)
- RBM26 (RNA binding motif protein 26)
- SET (SET nuclear proto-oncogene)
- ZBTB43 (zinc finger and BTB domain containing 43)
- CALM2 (calmodulin 2)
- SRGAP1 (SLIT-ROBO Rho GTPase activating protein 1)
- EIF3A (eukaryotic translation initiation factor 3 subunit A)
- ALCAM (activated leukocyte cell adhesion molecule)
- RALA (RAS like proto-oncogene A)
- ANKRD11 (ankyrin repeat domain 11)
- HNRNPC (heterogeneous nuclear ribonucleoprotein C)
- TXNRD1 (thioredoxin reductase 1)
- NONO (non-POU domain containing octamer binding)
- PFKFB2 (6-phosphofructo-2-kinase/fructose-2,6-biphosphatase 2)
- KDM2A (lysine demethylase 2A)
- IFI44L (interferon induced protein 44 like)
- CD47 (CD47 molecule)
- HIVEP2 (HIVEP zinc finger 2)

Decreased expression (100):
CD55, NDRG1, GAPDH, HSP90B1, HSPA5, ENO1, TRIO, GPRC5A, LOC112694756, EMP1, IL1RAPL1, H1-0, GNAS, ITGA2, FLNB, SULF1, RAI14, PGK1, PRELID2, CUL4B, RIGI, ATP1B1, AHNAK, ZC3HAV1, ADAMTS16,
ANXA1, ARL6IP1, CANX, ANLN, SCD, CAVIN1, MYOF, ANXA2, MORF4L2, IRF2BP2, FN1, MTSS1, DPYD, S100A10, SAMD9, ARHGAP29, ASPH, NAMPT, CAV1, KLF5, MBNL1, CALU, LNPEP, MARCKS, PHLDB2,
PALLD, HSPG2, ERC2, TMSB10, ZNF217, PTPN13, ARHGEF10, ARF1, FSCN1, LMAN1, ANKIB1, PJA2, ERAP2, LMNA, MECOM, ST3GAL6, SLC25A37, OSMR, INTS6, DDX60, FNDC3A, IGFBP4, ESYT2, TM4SF1, THBD,
DPYSL2, ITGB4, WSB1, KRT6A, AHNAK2, F3, GNB1, RPS24, ERO1A, LOXL2, PDIA3, PYGL, RSRP1, IFITM1, TNFRSF10D, IFI16, ANGPTL4, PARP4, RIN2, S100A4, DDX17, PDGFB, BZW2, CRACDL, CD99

Gene list: Lucanthone_Hs 766T
Lucanthone perturbation in Hs 766T cell line (Tahoe Therapeutics)
